Organism: Homo sapiens
Source: Harmonizome dataset LINCS L1000 CMAP Chemical Perturbation Consensus Signatures
Set type: small molecule perturbation
Association: gene-small molecule associations by differential expression of gene following small molecule perturbation
Measurement: gene expression by L1000 assay

Increased expression (193):
AGAP1, MYH9, SYNJ2, AKT3, SLC25A13, FTSJ1, TRIM44, MYC, ZNF692, LINC01963, RTN4, MCFD2, TGFB1I1, ATP11B, CEBPD, AGR2, CCND1, RRP12, MAGEC1, MSRA, AKAP9, EIF4B, CSF2, EPHA2, UPF3A,
POLR3E, TMEM184B, ZNF135, BBIP1, SETBP1, ADGRA3, SRRM1, HES1, KLF2, JRKL, UBXN2B, FLII, NT5C2, ESRRG, CASD1, PYCR1, BBS1, ADORA2B, VEGFA, MLLT11, KTN1, TIMP3, CHMP3, RBFOX2, DVL1,
MYO5C, MORF4L2, KRIT1, HDHD5, BASP1, SPATS2L, ROR1, DYNC1I1, LINC00115, MARCKS, GGA1, DUSP5, HAO2, INTS3, STC2, ZC3H7A, ZNF154, CDC42EP2, SLC43A3, CRIM1, ARMCX2, RAB1B, CRISP3, PUS7, HDGFL3,
ADSS2, DAAM2, MAGEA3, EHD1, UGGT2, AKR1B1, OXSR1, N4BP3, CNKSR1, LOXL2, FAIM, SCARF1, ZNF512B, EIF3D, GLS, SLC29A2, MOK, FANCL, UPF1, TCF4, SLC29A1, GSDME, COTL1, EIF4H, SLC25A37,
EIPR1, RSL1D1, KLF9, MYLK, REXO2, MACF1, PAWR, TCEAL9, RASA1, CHRM3, TRIOBP, ABLIM1, KCTD3, FHL3, GRM1, CEBPB, EIF3L, DPEP1, EIF6, SLC43A1, ZMIZ1, SLC12A3, RRN3, LITAF, PFN2,
PPP2CB, C11orf24, EEF1AKMT3, LAMC1, DDX21, USP25, LBH, TBC1D1, PPIF, CFL1, SCN3A, TXNRD1, PILRB, ARAP3, LIMCH1, GTF2IRD1, FXYD6, KRTAP1-1, DSG2, CFAP74, SLC9D1, HOOK2, PTPN12, MAP2K1, CHST7,
SMAD7, MYH10, GNA11, ST3GAL1, TNS3, ARMCX3, ADAM9, UBE3C, INAVA, ACTR3B, TLE1, CYP2C19, TMEM204, RAB31, ORAI2, MLLT10, USP7, NPHS2, SMAD4, TRIM32, SPRED2, HIPK1, COCH, FN1, SETD5,
TAF9, C2orf68, PKP4, MCCC2, FOSL1, TPP2, CTBP1, HEG1, UBE2E3, GTF3C2, GNG5, RAB6A, MSANTD2, RPL27A, RAB11FIP3, POLR3D, SMAD3, MUC1

Decreased expression (214):
VAMP5, LINC01587, LINC00623, HTR3A, TRPC6, H2AC14, IFI35, H2AP, TMUB2, RLN1, LMAN2, DCXR, HERC5, ZMAT5, TMEM9B, TFPT, ASB4, OSR2, CINP, LAGE3, TMEM187, HCCS, FYCO1, VPS26A, NDUFB11,
POM121L2, PKNOX2, EIF5A2, PAX3, GUCY1B2, PLEKHA8P1, ARHGAP28, CENPO, LAMP2, SIVA1, MAP4K1, IFI27, TYROBP, IGFBP2, CITED1, CCL2, LIG1, TACO1, CIDEA, CLTB, CDC42EP4, ITGB8, IFI44, BLCAP, PTGDS,
HSDL2, LRRFIP2, SLF2, FLAD1, HLA-DRB6, PCDHGB6, CLEC10A, FBXL15, CDC23, PARPBP, BMP7, HSPB8, GP9, FBXO2, MYCNOS, BCAP31, POP4, GID8, TRIM68, H1-5, TLR3, KATNA1, ILKAP, ASCL1, CLEC2B,
ISOC1, MYLK3, CHIA, GDAP1, MOB3B, CDCA4, SEPHS2, PSPN, PCSK1, NAA10, TUBA3D, ARF5, GGPS1, HSD17B3, MMP26, ROBO1, NOSIP, SIGLEC6, RAB4B, TST, WNT4, RANBP6, LSAMP, NDUFS6, ARHGEF3,
USP18, LIN7B, GALR2, TSSK1B, HROB, WDR41, OLFM1, DLST, NEUROG3, TSSK2, BIRC5, SLC25A28, CBR3, ABCD1, SSTR4, CENPA, PODXL2, IP6K2, GTF2E1, CEP131, PTHLH, PFDN6, DHX58, CCL8, NRBP1,
WNT7A, KLHL11, GFM1, ANO10, NUP88, AURKB, ANGPTL4, ABHD10, NSG1, FGF18, CCNA1, PKD2L2, ZNF451, LIFR, KITLG, ATOX1, AAGAB, HERC6, SNX17, DNAJC8, NEB, NSF, PEX2, RBBP7, DNA2,
ENDOU, PRDM12, HAUS7, NPBWR2, WDR62, H2AC13, ASIP, CALCRL, ALDH3B2, EIF4E2, INSL6, LPAR6, PRPH, ADRA1B, CLU, SERPINA3, CFI, ZNF428, TPH1, ATP6V0E1, ABHD5, DHX8, TMED9, PMCH, CKS2,
ADAM29, ST3GAL4, ZNF79, PKD1L1-AS1, TBK1, GMPR, TRPM8, ABCF3, SPO11, MMP10, TEX12, NDUFA9, CRLF3, ZNF480, MX2, GNAL, PXMP2, KCNK13, PDPN, CST6, SNX6, TEX264, C1GALT1C1, PRMT7, MAX,
ZMYM1, RBMXL2, PMVK, GRIA4, CPNE3, RAB5IF, DCUN1D4, PDZD7, TRAPPC3, AUP1, CLEC1A, TPSD1, ZNF701, NAGK

Gene list: BRD-K04367224
